Organism: Mus musculus
Source: Enrichr library RNAseq Automatic GEO Signatures Mouse
Set type: genes differentially expressed between conditions of a GEO RNA-seq study

Up-regulated or higher (250):
Abcb1b, Acat3, Acp1, Acsl6, Afg3l1, Agfg1, Agpat5, Ahcy, AI413582, Ak2, Ak4, Aldh7a1, Arl14ep, Arl5c, Arln, Atl3, Atp2a2, Atp5f1a, Atp5mc1, Bcas2, Bcat1, Bhlhe40, Ccdc24, Ccdc34, Ccl22,
Ccna2, Ccnb1, Ccng1, Ccz1, Cd9, Cdc123, Cdc34, Cdc6, Cdca2, Cdca3, Cdk1, Cdk4, Cdkn1a, Cenpa, Cenpf, Cenpm, Cenpw, Chchd4, Chek1, Cip2a, Cish, Cops5, Cops6, Cox7a2, Crem,
Cth, Ctla4, Cyp51, Ddx21, Dhfr, Dna2, Dnai7, Dph3, Dut, Dynll2, E2f3, Efcab11, Egln3, Eif2b1, Eif4e, Eif4e2, Eif4ebp1, Eme1, Etf1, Exoc4, Fabp5, Fam120a, Fam177a, Fgfr1op2, Fkbp1a,
Foxm1, Fsbp, Gcn1, Ghitm, Glrx3, Gm10053, Gm28551, Gm9892, Gpr171, Grpel1, Gtf2h5, H3c6, Hemk1, Hif1a, Higd1a, Hikeshi, Hirip3, Hk2, Hmgb2, Hmgcr, Hmox2, Hnrnpab, Hpf1, Hsp90aa1, Hsp90ab1,
Hspa4, Hspa9, Hspd1, Idi1, Ifngr1, Iigp1, Il2, Il2ra, Ints8, Ipo5, Irak1bp1, Irf4, Irf8, Kif18b, Kif20a, Kpnb1, Lad1, Lgals1, Litaf, Lman1, Lrrc59, Lsm6, Mad2l1, Mapre2, Mcm10,
Mcm4, Mcmdc2, Mdfic, Melk, Mettl22, Mgmt, Mis18bp1, Mrpl12, Mrpl13, Mrpl35, Mtfr2, Mthfd2, Mtx2, Mxd3, Mybl2, Mycbp, Naa25, Nabp1, Nap1l1, Ncapg, Ncbp2, Ncs1, Ndufab1, Ndufc1, Noc4l,
Nop16, Nptn, Nr4a3, Nudt19, Nudt5, Nuf2, Nusap1, Odc1, Ola1, Orc6, Pa2g4, Pabpc4, Pask, Pck2, Pclaf, Pcna, Pdha1, Pfkl, Phb1, Pim1, Pla2g12a, Pmepa1, Rpa2, Polr2l, Pomp,
Ppat, Prdx1, Prdx2, Psat1, Psme3, Rad23b, Rad51ap1, Ran, Ranbp1, Rbbp8, Rbpj, Rfc2, Rgs1, Rmi2, Rnf34, Rnmt, Robo3, Rpl15, Rprd1a, Rrm1, Rtn3, Sdad1, Sgo1, Sh2d2a, Shmt2,
Ska1, Slc16a1, Slc16a3, Slc1a4, Slc25a4, Slc3a2, Slc7a1, Slc9b2, Smcr8, Snrpd1, Snu13, Spcs3, Spsb2, Srp54b, Stat5a, Stk39, Stt3a, Sub1, Syce2, Timeless, Tlcd1, Tmem248, Tnfrsf9, Tomm20, Tomm7,
Tomm70a, Tpx2, Traip, Trip13, Txn1, Ube2j1, Ube2k, Ube2s, Ubxn8, Uck2, Umps, Uqcrq, Utp11, Vegfa, Vmp1, Vps26b, Vps29, Wiz, Rad51, Zfp267, Zfp280b, Zfp750, Zmynd19, Znhit3, Znrd2

Down-regulated or lower (250):
2510002D24Rik, 2810039B14Rik, A630001G21Rik, AC132444.6, Ccr9, Acot2, Actn1, Adam23, Adgrb3, Adgre4, Adgrv1, Akap5, Als2cl, Apba1, Arl4c, Art2b, Ash1l, Asphd1, Asxl2, Avpr2, B3gnt9, B4galt6, Bbs1, BC030336, BC094916,
Bcl11b, Bcl6, Bfar, Blmh, Brd10, Cadm1, Ccdc125, Ccdc137, Ccdc171, Ccr3, Cd200r3, Cd209b, Cd38, Cd3g, Cdc73, Cdk15, Celf1, Cenpc1, Chd3, Churc1, Clec1b, Clec4a2, Cpox, Cramp1, Crebbp,
Crebrf, Crebzf, Cryba1, Csad, Ctso, Cxcr5, Cybb, D17H6S53E, Dcaf8, Ddx5, Ddx60, Dedd, Cr2, Dennd1b, Dennd2a, Dhtkd1, Dpp10, Dqx1, E030030I06Rik, E2f7, Elovl7, Epha5, Etfdh, Exph5, Fbxl18,
Fgd4, Fgr, Filip1l, Frmd8, Gabbr1, Gabrb3, Galnt11, Gapdh, Gimap1, Glrb, Gm10277, Gm15481, GM21750, Gm31663, Gm3755, Gm6092, Gpr165, Gtf2h2, Hbp1, Hes1, Hip1, Hykk, Ica1l, Ifi203, Ifi209,
Ifi213, Ifit3b, Igf1, Igfbp4, Ikzf2, Il17ra, Il1rl1, Il6ra, Il6st, Inpp1, Itga4, Itpr2, Jchain, Jmjd4, Kctd12, Kdm5a, Kdsr, Klf2, Klhl2, Kmt2c, Leng9, Lpl, Lpp, Lrba, Lrrc32,
Lrrc71, LTO1, Lyn, Maf, Maml2, Me3, Mertk, Micos13, Mmachc, Mmp25, Mndal, Mplkip, Mrgprc2-ps, Ms4a1, Ms4a15, Ms4a4c, Ms4a6c, Ms4a7, Mycbp2, Myh8, Myl12a, Ncstn, Drg1, Nipal1, Nme7,
Nomo1, Oaz3, Odad1, Orai2, Otud4, Pag1, Parp4, Parva, Pbx1, Pbxip1, Pgd, Pglyrp2, Phf21a, Phospho2, Pik3r1, Pip5k1a, Pirb, Pmel, Poglut3, Ppan, Pstk, Ptpre, Pxmp4, Rab37, Rac2,
Ramp1, Rapgef6, Rasa2, Rasa3, Rasgrp2, Rassf1, Rassf2, Rhoh, Ripor2, RP23-385G14.1, Rpl18a, Rptor, Rtn1, Sema3e, Senp7, Serpinb1a, Spic, Sfswap, Sfxn3, Sh2d1b1, Shcbp1, Sinhcaf, Skap1, Slc15a1, Slc18b1,
Slc1a3, Slc24a4, Slc27a1, Slc40a1, Slc8b1, Snrnp70, Spon1, Syk, Syt11, Tafa1, Tbx18, Tecpr1, Tepsin, Thoc2, Timd4, Tmbim7, Tmc3, Tmem156, Tmem234, Tnrc6b, Trim12a, Trim12c, Trim5, Triml2, Trpm2,
Tspan31, Tspan32, Ttc13, Ttc3, Tti2, Txndc16, Uqcrc2, Vamp5, Vcam1, Veph1, Vps13d, Vsir, Whamm, Wls, Wnt4, Xpr1, Zbtb4, Zfhx2, Zfp300, Zfp317, Zfp329, Zfp345, Zfp945, Zfp953, Znrf1

Gene list: Shortening Utrs Limited Influence GSE54950 1
Study: GSE54950
